memantine-7354
Homo sapiens, Harmonizome dataset CMAP Signatures of Differentially Expressed Genes for Small Molecules

Set type: small molecule perturbation
Association: gene-small molecule associations by differential expression of gene following small molecule perturbation
Measurement: gene expression by microarray

Increased expression (99):
- ACAD10 (acyl-CoA dehydrogenase family member 10)
- ACBD4 (acyl-CoA binding domain containing 4)
- ADCK2 (aarF domain containing kinase 2)
- ARHGDIB (Rho GDP dissociation inhibitor beta)
- ATPAF2 (ATP synthase mitochondrial F1 complex assembly factor 2)
- BAZ1B (bromodomain adjacent to zinc finger domain 1B)
- BCKDHB (branched chain keto acid dehydrogenase E1 subunit beta)
- CA4 (carbonic anhydrase 4)
- CACNB1 (calcium voltage-gated channel auxiliary subunit beta 1)
- CD4 (CD4 molecule)
- CSHL1 (chorionic somatomammotropin hormone like 1)
- CXCL8 (C-X-C motif chemokine ligand 8)
- DENND2B (DENN domain containing 2B)
- DGKE (diacylglycerol kinase epsilon)
- DIMT1 (DIM1 rRNA methyltransferase and ribosome maturation factor)
- DPYS (dihydropyrimidinase)
- DSPP (dentin sialophosphoprotein)
- DVL2 (dishevelled segment polarity protein 2)
- EMC3 (ER membrane protein complex subunit 3)
- EXO5 (exonuclease 5)
- F2R (coagulation factor II thrombin receptor)
- FLJ11292
- FRMD4B (FERM domain containing 4B)
- GATA4 (GATA binding protein 4)
- GPR137 (G protein-coupled receptor 137)
- GPR3 (G protein-coupled receptor 3)
- GRIK5 (glutamate ionotropic receptor kainate type subunit 5)
- GTPBP4 (GTP binding protein 4)
- H2BC13 (H2B clustered histone 13)
- H2BC15 (H2B clustered histone 15)
- HDGFL3 (HDGF like 3)
- HIPK2 (homeodomain interacting protein kinase 2)
- HLA-C (major histocompatibility complex, class I, C)
- HOXC8 (homeobox C8)
- IGF2BP3 (insulin like growth factor 2 mRNA binding protein 3)
- IGHA1 (immunoglobulin heavy constant alpha 1)
- IL1B (interleukin 1 beta)
- IL1RN (interleukin 1 receptor antagonist)
- IL6ST (interleukin 6 cytokine family signal transducer)
- KCNK12 (potassium two pore domain channel subfamily K member 12)
- KCNMA1 (potassium calcium-activated channel subfamily M alpha 1)
- KCNN1 (potassium calcium-activated channel subfamily N member 1)
- KLF9 (KLF transcription factor 9)
- LY6D (lymphocyte antigen 6 family member D)
- MAX (MYC associated transcriptional regulator X)
- MDM2 (MDM2 proto-oncogene)
- MFAP3L (microfibril associated protein 3 like)
- MOCS1 (molybdenum cofactor synthesis 1)
- MTRF1L (mitochondrial translation release factor 1 like)
- NAB2 (NGFI-A binding protein 2)
- NCOR2 (nuclear receptor corepressor 2)
- NF1 (neurofibromin 1)
- NKX2-1 (NK2 homeobox 1)
- NOS1 (nitric oxide synthase 1)
- NRF1 (nuclear respiratory factor 1)
- NSD3 (nuclear receptor binding SET domain protein 3)
- OASL (2'-5'-oligoadenylate synthetase like)
- OR2F1 (olfactory receptor family 2 subfamily F member 1)
- PADI1 (peptidyl arginine deiminase 1)
- PDE12 (phosphodiesterase 12)
- PER3 (period circadian regulator 3)
- PHLDA1 (pleckstrin homology like domain family A member 1)
- PLAGL1 (PLAG1 like zinc finger 1)
- PLIN2 (perilipin 2)
- POMT2 (protein O-mannosyltransferase 2)
- PPIL2 (peptidylprolyl isomerase like 2)
- PRSS53 (serine protease 53)
- PTGER3 (prostaglandin E receptor 3)
- PTPRCAP (protein tyrosine phosphatase receptor type C associated protein)
- RAB11B (RAB11B, member RAS oncogene family)
- RALGPS1 (Ral GEF with PH domain and SH3 binding motif 1)
- RAP1GAP (RAP1 GTPase activating protein)
- RGS12 (regulator of G protein signaling 12)
- RO60 (Ro60, Y RNA binding protein)
- RUNX1 (RUNX family transcription factor 1)
- SAMD9 (sterile alpha motif domain containing 9)
- SFTPB (surfactant protein B)
- SIX2 (SIX homeobox 2)
- SOX9 (SRY-box transcription factor 9)
- SRPX2 (sushi repeat containing protein X-linked 2)
- ST3GAL6 (ST3 beta-galactoside alpha-2,3-sialyltransferase 6)
- STMN1 (stathmin 1)
- TADA3 (transcriptional adaptor 3)
- THNSL2 (threonine synthase like 2)
- TMEM63A (transmembrane protein 63A)
- TNFRSF13B (TNF receptor superfamily member 13B)
- TOP3B (DNA topoisomerase III beta)
- TREX1 (three prime repair exonuclease 1)
- TRIP11 (thyroid hormone receptor interactor 11)
- TTBK2 (tau tubulin kinase 2)
- UBE2I (ubiquitin conjugating enzyme E2 I)
- USP22 (ubiquitin specific peptidase 22)
- UTY (ubiquitously transcribed tetratricopeptide repeat containing, Y-linked)
- WIPF1 (WAS/WASL interacting protein family member 1)
- XRCC4 (X-ray repair cross complementing 4)
- ZDHHC14 (zDHHC palmitoyltransferase 14)
- ZNF222 (zinc finger protein 222)
- ZNF37BP (zinc finger protein 37B, pseudogene)
- ZNF407 (zinc finger protein 407)

Decreased expression (98):
SLC17A5, PCDHB13, PNPLA6, ANXA2P3, ZNF480, ZNF492, CLDN15, RHPN1-AS1, LOC202181, ZSCAN31, AFF4, H2AC18, JMJD4, TMCC2, ONECUT2, GLI3, KLHL12, BAP1, VPS39, PARP12, FSTL3, NR1H3, MACROH2A2, FRS2, PHC1,
ZNF428, CLSTN2, SLC68A1, IRF9, STAG3L4, MTG1, SEMA4A, CEBPA, HTR1E, LAMB3, ZNF506, VIM, INF2, RAB11FIP5, DYNC2H1, SP1, STAG3, GPRASP1, ZNF227, CHML, MAGI1, VPS11, EPHA2, ARHGAP5, GPC3,
CRYBB2P1, PPP4R3B, GBP2, CIC, FMO4, ZNF365, UNC119, BCL11B, FURIN, CLASP1, SLC46A3, LINC00339, LYPD1, TMEM209, PIP5K1C, WDR76, SLC26A2, IGFBP6, FLJ11710, SPAG7, TWF2, MKS1, CRBN, ATG2A, BCL2L2,
ABTB2, IFI6, AFAP1, ST3GAL5, ETAA1, ITPKB, KIF13B, OSMR, BMP4, GSTCD, PACS1, ANKFY1, ARHGDIG, LZTS3, CLCF1, SALL2, TNFSF13, CARD8, PIM2, KLF7, BAK1, MFSD11, THBS3
